Gene set: Hnrnp A2 B1 A1 GSE76151 1
Species: Homo sapiens
Database: Enrichr library RNAseq Automatic GEO Signatures Human
Study: GSE76151
Set type: genes differentially expressed between conditions of a GEO RNA-seq study

Up-regulated or higher (250):
PERP, FADS1, SYTL5, DHRS3, TMEM135, FBXO28, RIOX2, RPP25L, SGPP1, MRPL53, SRGN, RAB11FIP4, TBPL1, CFHR1, ARLN, CREG1, GDF15, SLITRK6, C9orf72, PRMT9, KRABD2, DCTN6, SINHCAF, SMIM29, PPIL2,
CA12, TRMT1L, DYNLT3, RDH10, MMGT1, PFKM, TM4SF19, RAB27B, SPTBN4, FEZ2, CARD6, SPATA31H1, KLRG1, AMPD3, MBTPS2, PMPCB, TTC5, IPO7, HILPDA, EYA4, CDKN2D, RAB17, ITFG1, RAB2B, RETSAT,
DZIP3, SAMD9, ASF1A, FGL1, MINDY1, TCEAL8, TMEM18, YIPF6, ABCB6, SDR16C5, PRKAR2B, PHTF2, ZNF585B, ANTXR2, SQSTM1, HKDC1, KNDC1, PPP6C, PFN2, POLD4, MALL, MBNL1, ASPH, CEP20, ERLEC1,
PPME1, TBXAS1, PNLIPRP3, PPP1R3F, TDP2, LHFPL2, MBLAC2, SRPRB, HMOX1, RIMKLB, SLC6A9, RETREG2, RGS2, BMPR2, DMRTA1, NECAP1, RP11-463D19.2, PYCR2, EGLN1, GNE, GPNMB, TMEM168, TMED2, TMEM230, FDX1,
CBR4, IFIH1, DDIT4L, HAGH, FBXW2, BTBD1, NBR1, CXCL8, SNX11, RP5-1028K7.3, MTIF2, CHST2, GUF1, DDX11L2, AKR1C1, HDAC8, JMJD8, MOSPD2, ZFP14, IDH3A, COQ10B, GDPD1, NINJ2, BDNF, RP11-1223D19.2,
OSGIN2, RIGI, ADO, MRPL49, C1D, C6orf120, B4GALT6, PLEKHB2, ULK3, ZC3H6, ASB4, CYB5B, TMEM254, SLC16A6, ITGA10, RIC1, ALDOC, COA1, DHRS2, FAM169A, POLR3D, RABGAP1, ZNF33A, BMP2K, FAM174A,
GJA1, GTF3C3, TRIB3, TRIM69, SYT1, YWHAG, CHCHD3, HSPA4L, RRAGB, SECISBP2, UBXN6, LIPA, KCTD18, DCPH1, FMNL2, GLTP, FGFBP1, ACP5, SLCO5A1, C6orf141, CLEC2B, CD274, DYRK1A, F2RL2, ACOT7,
CDK9, MIEN1, AMN1, UBE2W, CLDND1, CERK, SAMD5, THAP6, AGFG1, IFIT3, PEPD, CABYR, OPLAH, FYB1, CEACAM6, MAPK1, ANKRD29, AHSA1, SAT1, PARD6B, MOSMO, PPP1R16B, PSMD8, DENND6A, ZNF879,
HECA, PNO1, MLLT11, SCN3A, CFAP263, HNRNPH2, STEAP1, PDSS2, BECN1, TMED4, CUL7, EGF, NKD1, GGACT, RP11-382A20.3, GPR137B, PAQR5, MTRR, NACC2, FAM8A1, TGFA, PURB, AKAP10, ATP6V1A, ARMCX5,
CEBPZOS, CYB5R4, SLC30A9, STEAP2, INTS14, PJA2, NQO1, FBXO38, TK2, ATG16L1, MCTP1, TERF2IP, APIP, SOWAHC, PTGS2, PIP4P2, BPNT1, TBCEL, CLDN12, LONRF2, LIN7C, DDX10, CMAS, RBCK1, TLR10

Down-regulated or lower (250):
NPNT, GALNT10, MYLK, H2BC18, NOD1, DDAH2, UPK3B, RELL1, CCNF, CNN3, MYOCD, SLC22A17, TOE1, MAML2, CGNL1, UNC93B1, BAAT, COL4A2, STARD13, SLC4A4, PKMYT1, SDC1, ADA, JADE1, EFHB,
MFHAS1, GPC6, HADH, IGFBP4, FKBP9, SIKE1, ROCK2, CYBRD1, GAN, C21orf58, IL1R1, IQCJ-SCHIP1, SKP2, MYH10, TBC1D13, PPIL1, MAGED4B, COL4A1, MAVS, FOSL2, LIMK1, TRAIP, MGAT5B, JPT2, PRTG,
LMCD1, SPATS2, RFXANK, PRR5, P4HA2, CKAP2L, H4C5, CRIM1, RIN2, NEMP1, P4HA3, ATP10A, DPYSL5, POGLUT3, E2F7, ZNF714, BTG2, RDX, ANKLE2, MSH6, H1-4, GLB1, H3C15, NUDCD3, BOK,
GRIN2B, DSC2, ZNF704, HNRNPA1P33, HNRNPA1P29, IFFO2, COL12A1, POLE, ERGIC1, NUAK2, COL6A2, ELOVL2, SLC7A5, SLC16A2, CCDC80, TIMP2, ABCA1, PCTP, EPHA4, SEMA6B, NR1H3, CRIP1, ALDH4A1, APAF1, SLC47A1,
PMM2, DDX21, GJC1, GALNT6, CACNG4, ULK4P2, SRR, TRIM28, MATN2, MICAL2, PMEPA1, FANCA, ANXA6, TERT, SPARC, HACD3, CD83, RPN1, HNRNPA2B1, ECE2, ENTPD6, NRP1, JAG2, CXXC5, PKN3,
ARHGEF10, MAEA, KIF3B, KLHDC3, SCHIP1, SHMT1, FSTL1, GPRC5B, INSIG1, PDGFC, CDCA7, DBN1, MAZ, CENPO, MARCKS, FZD2, GLIPR2, RASSF2, TTC13, PDE1C, CRELD2, SMAD7, SRGAP2, ATP2B4, HMGA2,
SFT2D2, DEPDC7, BMF, NME4, PFKFB3, RHBDL3, CDT1, SULF2, PDXK, CRMP1, ARHGAP29, PKDCC, POPDC1, PDIA5, SLC25A39, DCAKD, CEMIP2, NRXN3, THBS1, RECQL4, H2BC15, DNMT3B, TRIM9, WEE1, CBX2,
SEC24D, JUN, ANXA8L1, DYRK2, ITGAV, H3C14, UHRF1, STMN3, PHGDH, SRSF2, CALM1, AMMECR1, HUNK, ZNF853, ZNF608, PLPPR3, KLF7, ADCY7, FANCG, GABRE, ETNK2, GINS4, EFCAB14, CTSV, MGAT1,
NPTX1, TGFBR1, TICRR, ATP8B1, ANPEP, HMGN2, GLDC, FBXL21P, SMURF1, KCTD15, EBI3, KIAA0319L, PLAGL1, JAG1, ACAA2, VAMP3, ARHGEF39, DCP2, KSR1, ZNF43, H2BC12L, LASP1, SLC7A6, TOR1B, TNS3,
DRD1, NID1, ITPRIPL2, MCAM, GADD45B, FLRT2, MKRN9P, KRT18, LRRC8A, H2AC16, PTBP1, TUBA4A, ATL3, C1QTNF6, PIGT, CABLES1, H2BC14, USP31, STMN1, TCF12, TTC7A, SNAP25, OXSR1, IGSF3, DOCK9
